CPC016 A375 6H-BRD-K37865504-10.0
Homo sapiens, Enrichr library LINCS L1000 Chem Pert

Set type: genes differentially expressed after treatment with a drug or compound
Resource: https://clue.io/

Up-regulated or higher (14):
- IGHM (immunoglobulin heavy constant mu)
- PTK2B (protein tyrosine kinase 2 beta)
- ZNF586 (zinc finger protein 586)
- BSPRY (B-box and SPRY domain containing)
- TCERG1 (transcription elongation regulator 1)
- HSPH1 (heat shock protein family H (Hsp110) member 1)
- PHGDH (phosphoglycerate dehydrogenase)
- KIF5C (kinesin family member 5C)
- MELK (maternal embryonic leucine zipper kinase)
- DICER1 (dicer 1, ribonuclease III)
- HSP90B1 (heat shock protein 90 beta family member 1)
- GATA3 (GATA binding protein 3)
- SYNGR3 (synaptogyrin 3)
- NREP (neuronal regeneration related protein)

Down-regulated or lower (9):
- ANGPT2 (angiopoietin 2)
- ARHGAP33 (Rho GTPase activating protein 33)
- ATP1A1 (ATPase Na+/K+ transporting subunit alpha 1)
- CARMIL1 (capping protein regulator and myosin 1 linker 1)
- CLEC7A (C-type lectin domain containing 7A)
- EIF5A (eukaryotic translation initiation factor 5A)
- ETAA1 (ETAA1 activator of ATR kinase)
- HBB (hemoglobin subunit beta)
- PIK3R3 (phosphoinositide-3-kinase regulatory subunit 3)
